# naphazoline

Organism: Homo sapiens
Source: DSigDB
Evidence: expression signature from Connectivity Map microarrays

Down in PC3 cells (1):
PPFIBP1
